Organism: Mus musculus
Source: Enrichr library HDSigDB Mouse 2021
Set type: gene signatures collected for Huntington's disease research
Resource: https://www.hdinhd.org/

Genes (1142):
Nsmaf, Pram1, Wdr20, Pcsk7, Plod3, Ghdc, Slc17a9, Tm9sf1, Arhgef1, Klf15, Aste1, Stat2, Idh3b, Cdkn1c, Plekhm1, Inka1, Foxc1, Trim56, Npc1, Dpep2, Srrm2, Pomgnt1, Garre1, Rnaseh2a, Lig3,
Gimap8, Cdca8, Mettl17, Snip1, Fam120b, Card10, Tyk2, Cdc25b, Frat2, Abhd6, Gata2, Zc3h10, Sort1, Slc44a1, Gnai2, Nfkb1, Micall2, Abca2, Cfd, Dnm3, Elf1, Fam53a, Wdr90, Nsd1, Cdkal1,
Sox8, Plxnb3, Gga2, Pou2af1, Nup214, Rasgrp2, Ralgds, Nop2, Eepd1, Gsdmd, Ncstn, Olig2, Cntn2, Slc45a3, Dll1, Trabd, Dbr1, Cdan1, Dnmt3a, Gjc2, Cnksr3, Shroom1, Cpsf1, Rnf114, Tecr,
Gimap4, Dock9, Cers4, Gpn2, Atoh8, L3mbtl1, Kmt5c, Sipa1, Lzts2, Mcm5, Cmtm8, Dtx2, Homez, Cdk10, Cul7, Cldn15, Rnf166, Ranbp10, Nemp1, Zkscan8, Prom2, Btbd7, Pold1, Casp2, Cenpt,
Actl6a, Bok, Tprn, Mtcl2, Cbx4, Mcm3ap, Fbrs, Fut4, Anpep, Sf3a2, Bcat2, Vezf1, Adnp, Tbc1d2, Thoc6, Tnfrsf25, Epb41l2, Gng7, Scly, Fhod1, Itpk1, Tagln2, Trim6, Piwil2, Fam53b,
Slc22a15, Pth1r, Fscn1, Smarcd1, Aar2, Poldip3, Rnf135, Slco2b1, Mex3d, Ripk1, Zbtb17, Ctrl, Mylk, Cad, Pla2g4c, Pogk, Sp2, Capn3, Gpr62, Agap1, Dusp18, Alg13, Fam78a, Guca1b, Inpp1,
Dffb, Clec5a, Idua, Robo4, Pkd1, Rnpepl1, Selenos, Rbm4, Scnn1g, Tgfbr2, Prkch, Ptov1, Tspan14, Actn2, Ankzf1, Galns, Smad6, Efhd1, Nup85, Acss2, Fntb, Fam222b, Dnase1l2, Coq5, Snx29,
Cav1, Aplp1, Pip4k2c, Llgl1, Rhot2, Akt2, Vipr1, Mark2, Card6, Tep1, Tmem50b, Idh3g, Recql5, Zfyve26, Rbm5, Srsf6, Ppp1r16b, Dmrt2, Slc9d1, Cttn, Zdhhc12, Pabpc4, Taf1c, Maf, Psrc1,
Frmd8, Invs, Arhgap1, Plcg2, Pan2, Notch4, Sesn1, Gpr37, Ccnk, Lyg1, Nsun5, Gpihbp1, Tinagl1, Lrch4, Csnk2a2, Tie1, Trim68, Mat2a, Eml3, Arhgap27, P2rx7, Arhgap17, Vhl, Ppm1d, Setdb1,
Kank2, Nup62, Fam171a1, Slc52a3, Apba3, Ifitm1, Celsr2, Dennd5a, Isyna1, Zswim8, Slc75a1, Dpf2, Polm, Trim28, Crebbp, Fhl3, Cbs, Zkscan7, Pcbp2, Nos3, Pdgfb, Neil1, Kmt2e, Tmem109, Gosr2,
Prune2, Proser3, Mta1, Sh2d3c, Lipe, Srrt, Chtf18, Arhgap9, Mau2, Flnb, Slc7a9, Fmo5, Mrrf, Brat1, Adgra2, Ces4a, Mfap3, Nkx2-2, Jade2, Gimap6, Map3k3, Arhgap22, Rbm22, Eva1b, Jup,
Arih2, Pcif1, Pla2g4b, Mical1, Sun1, Dnhd1, Cpox, Cflar, Ndrg1, Pxk, Slc35d2, Slc26a6, Dgkd, Nxf1, Dhx16, Sema6a, Aup1, Lamp2, Ubiad1, Ccdc97, Gtf3c5, Cdk3, Dnah17, Zbed4, Trim12a,
Lhpp, Antkmt, Cdk2ap2, Abhd17b, Pfas, Cyb561a3, Mlkl, Ado, Erbb3, Lrrc8c, Clec14a, Myo1f, Cyth1, Sh2d6, Col9a3, Mrpl48, Sgf29, Sun2, Arap1, Parvg, Ccdc142, Ap1g2, Herpud1, Lsm2, Mtss1,
Psme1, Klk6, Fan1, Lbr, Phlpp1, Tbc1d9b, Rfx1, Phactr4, Commd9, Ncoa6, Tmem165, Ggt7, Rtn4r, Gas7, Myo1e, Eif1ad, Sft2d3, Mtg1, Eva1c, Vamp3, Pidd1, Mllt6, Tfeb, Ankfy1, Il17ra,
Rassf1, P2rx4, Nme3, Mtmr11, Qrich2, Vwa2, Brd1, Tgfb1i1, Map7d1, Med18, Parp10, Sirt7, Rps6ka2, Rtkn, Ttc27, Dido1, Uhrf1, Uhrf2, Vps26c, Gsn, Uggt1, Cramp1, Lims2, Rnf220, Mbp,
Adamtsl2, Hyal2, Tradd, Tra2a, Nde1, Rgcc, Prkcsh, Bet1l, Tmem79, Ddx39a, Vps37b, Phykpl, Ddx17, Tesk2, Pde7a, Rab12, Plekhg3, Amh, Icam2, Copa, Kank3, Slc31a2, Sec24c, Eif2b1, Myh3,
Pnpla6, Gpsm3, Tmem42, Dmwd, Il27ra, Tpd52l2, Dhcr24, Fli1, Ctns, Tnfsf13, Sema4d, Pced1a, Slc35a5, Fkbp5, Taf5l, H2ax, Lpin3, Pdcd2, Mrpl43, Mcm7, Abtb2, Afap1l2, Notch1, Rapgef1, Smoc1,
Frmd5, Fcgrt, Edc3, Nol12, Acin1, Coxfa4l2, Pnpla2, Atg16l2, Cnot3, Tpcn1, Tmem39a, Fnbp1, Actn4, Cpne1, Foxs1, Adam15, Shmt1, Ifrd2, Rfng, Gaa, Pofut1, Tubgcp6, Sptlc3, Sh3bp4, Tmem184b,
Slc10a3, Nuak1, Hip1r, Lama5, Atp6v1e2, Tchp, Vwa1, Pcid2, Mst1, Mia2, Ints11, Lamc3, Sirt2, Man2b1, Lrch3, Itga2, Adipor2, Bin3, Kdm2b, Ino80, Mvb12b, Elovl1, Wdr24, Tmem87a, Aoah,
Fbxo32, Coq8a, Vnn1, Tbc1d10c, Rab32, Igsf11, Tvp23b, Tmem43, Marveld2, Pigm, Phrf1, Lyl1, Hhex, Satb2, Utp6, Prr14, Luc7l, Dohh, Gimap3, Sox12, Rpia, Ilk, Dvl2, Klf2, Myo1c,
Foxd1, Itpr3, Ybx1, Tjap1, Map3k11, Adamtsl3, Lrp2, Brpf3, Naa60, Gcc1, Wdr59, Anln, Rrp1, Zbtb16, Stk10, Mus81, Atg16l1, Sccpdh, Irf5, Stambp, Rbck1, Plxnb1, Pdgfrb, Slc5a11, Atp13a1,
Psen1, Tgfa, Dock10, P4htm, Rmc1, Prrg1, Zbtb14, Wrap73, Nelfa, Jakmip3, Fmo3, Hnrnpc, Abcd1, Mogs, Nr2c2ap, Dnm2, Arhgdib, Cdh5, Lipa, Trpm6, Trrap, Myrf, Esam, Tln1, Zdhhc14,
Ttf2, Bcl2l12, Samhd1, Maml1, B3gat1, Slc29a3, Pecam1, Pcbp1, Tead2, Rffl, Arap3, Cyp27a1, Capn15, H2bc12, Tmem63a, Myo1d, Fgd3, Slc71a2, Adgrf5, Plcg1, Cryzl1, Selenoo, Uxt, Bricd5, Afap1l1,
Gab1, Nagk, Ccn2, Pik3cg, Top3b, Eng, Timeless, Taf4, Traf4, Zkscan3, Bcl9l, Gas1, Tmem171, Scamp2, Slco2a1, Recql4, Bin1, Creb3l2, Arhgef2, Mzf1, Ddx54, Ip6k3, Klf6, Tnfrsf14, Slc15a4,
Lcn15, Cideb, Gtf3c2, Atxn7l2, Col6a2, Vps37c, Rhbdf1, Stat6, Nmnat1, Myo9b, Chst14, E2f4, Btbd8, Nadsyn1, Shkbp1, Gga1, Best1, Fam241a, Xpc, Grn, Swsap1, Plpp1, Mia, Trim13, Ddrgk1,
Itga5, Tapbp, Nadk, Tmub1, Spsb3, Cnnm3, Mcm3, Btg1, Itga10, Ep300, Sdf2, Cnpy3, Shisa2, Arsa, Fbxl6, Whrn, Ifngr1, Piezo1, Numa1, Cpa4, Foxf2, Ttyh2, Polr2f, Exosc10, Aaas,
Tepsin, Fam234a, Phf5a, Cwc25, Arl6ip4, Tead4, Mutyh, Slc2a9, Syk, Cyp1a2, Uckl1, Crygs, Mbtps1, Adck5, Chrna10, Maf1, Abhd12, Otulinl, Scrib, Zbtb46, Prpf31, Tcf3, Elmo3, Fyco1, Lrrc1,
Nptx2, Srpk3, Ncor2, Ap5b1, Lig1, U2af2, Reep4, Jade3, Abhd16a, Wfikkn1, Tmem39b, Apod, Hsd17b3, Oaf, Hspa2, Fxyd5, Btnl9, Araf, Calcoco1, Tfap2e, Rps6kb2, Sox13, Ech1, Jpt2, Runx3,
Pomt2, Zic2, Tmem258, Tle4, Hapln2, Popdc1, Syvn1, Lrp10, Frat1, Patl1, Hspa12b, Pwp2, Larp6, Stx16, Ripk3, Mid1ip1, Cd37, Phf19, Cd22, Gid8, Kcnk1, Kcnk12, Myadm, Slc22a23, Rbm33,
Ikbip, Cldn9, Vash1, Hnrnpm, Pcdhgc4, Acadvl, Papss1, Cdc20, Twnk, Zzef1, Pias4, Haus3, Ankrd10, Tnfsf10, Usp21, Aldh16a1, Bicra, Cpz, Cldn11, Phf12, Ifitm2, Cnp, Trafd1, Kcnn2, Ncf1,
Zc3h18, Tbx3, Lss, Lrrc14, Phldb3, Tram2, Ptprb, Csk, Zxdc, Gal3st1, Nbr1, Lpar2, Reln, Golga1, Cdk18, Chn2, Paxip1, Naaladl1, Tmc6, Phf2, Gimap7, Abhd15, Cpne2, Ring1, Ep400,
Chst12, Fam124a, Phc2, Stard8, Uap1l1, Khnyn, Dus3l, Igfbp3, Bnipl, Unc13d, Clasrp, Tmem140, Ski, Mrgprf, Pnldc1, P3h1, Lef1, Isg20l2, Gimap1, Abcc10, Rab8a, Katnip, Paqr4, Acsl1, Nrm,
Cavin3, Sult1a1, Sowaha, Mgat1, Epas1, Tal1, Chka, Gga3, Smtn, Cxxc1, Kansl2, Ctbp2, Ercc3, Efna4, Polg, Sptbn5, Lrrc8d, Stk11ip, Raver1, Sox10, Qsox2, Maged2, Bcl6b, Mgat4b, Cd9,
Fgd5, Bach2, Cbfa2t2, Fcsk, Msh6, Mri1, Dnajc30, Col18a1, Jmjd8, Hoxd1, Gmeb2, Pilrb2, Rnf144a, Foxl2, Has3, Hsd17b1, Tmem52b, Lgals3bp, Nfx1, Mbd6, Elf4, Cmtm7, Acap3, Cnn2, Sp1,
Bgn, Plin3, Card9, Dscaml1, Coro7, Zcwpw1, Blmh, Sgk1, Galnt6, Prpf3, Klk1b3, Slc12a9, Ptpn23, Syndig1, Elavl3, Asprv1, Mon1b, Ltbp3, Nfic, Prdm8, Ramp3, Scin, Pacs2, Pole, Arhgap33,
Col16a1, Tcf15, Coa8, Rufy1, Fcho1, Sox18, Poglut2, Rtp4, Sh2b3, Tuba1c, Sf1, Clk2, Cdc42ep1, Cebpa, Setd1a, Bicd2, Enpp6, Fgr, Ss18l2, Fam193b, Pkn3, Osbpl7, Man2c1, Cep85, Npff,
Csf1r, Cpt1b, Pgm5, Ldlrap1, Rrp1b, Gtpbp6, Rnf130, Fuz, Abl1, Keap1, Kif13b, Cpa2, Pcgf2, Triobp, Smarcd2, Kdm3b, Rec8, Sf3b4, Cdc42ep2, Tnfaip1, Thsd1, Arpc5, Dip2a, Peli1, Rps6ka4,
Ubn1, Gusb, Dock6, P3h2, Scarf2, Col7a1, Tsen54, Knop1, H6pd, Rcsd1, Gne, Axin1, Cdk4, Homer3, Csf2ra, Smim3, Angel1, Hnrnpab, Bmi1, Rfwd3, Map4k2, Ucp3, Nkx6-2, Cemip2, Exd1,
Cln3, Cers2, Aopep, Sox17, Colgalt1, Myh7b, Uba7, Flii, Selenop, Ccdc174, Baiap2l2, Inf2, Irf9, Rbm4b, Crtc2, Chfr, Arhgef7, Mbd3, Chrac1, Chtop, Tmem243, Haghl, Brd3, Stt3a, Colgalt2,
Heatr3, Klf11, Sptlc2, Khdc4, Surf4, Hpn, Mylip, Ctdsp1, Zfyve19, Polg2, Klf13, Bmp1, Pskh1, Ncf4, Dnmt1, Ikbkg, Cmklr1, Cklf, Tmem204, Slc4a2, Pigg, Ssh3, Mllt10, Cul9, Skp2,
Slc6a9, Cdk5rap3, Ints3, Lpar5, Actr5, Rab40b, Ube3b, Rela, Epc1, Lmf2, Csnk2a1, Usp32, Lemd2, Trnau1ap, Ghsr, Thap11, Plekhg4, Smpd4, Rnpep, Parp12, Nelfcd, Qtrt1, Rhbdf2, Kctd5, Nprl2,
Cda, Kl, Las1l, Ist1, Igfbp7, Pus1, Cbx2, Trmt1, Arhgef18, Nup160, Snrnp70, Cdh26, Pnpla7, Atp8b3, Parp4, Tmem179b, Orai1, Avp, Gng11, Pkd2l1, Plec, Msantd2, Zdhhc11, Sp140, Heatr1,
Anapc16, Rhog, Gdpd3, Nudt13, Adora3, Trim38, Zdhhc8, Plxnd1, Glce, Gal3st4, Mrps5, Ankrd13a, Kdm4c, Akap17b, Rasgrf1, Tor4a, Ly6g5c, Slco3a1, Ctsk, Emilin2, Prex1, Fbxl12, Dhx34, Raf1, Piezo2,
Sfswap, Unc5b, Fam222a, Zdhhc7, Wdr81, Dusp22, Pald1, Cdr2l, Stard3, Cldn5, Sec31b, Mxd4, Arrdc2, Tcirg1, Slc27a1, Ltbp4, Repin1, Adat3, Cavin1, Anapc5, Gng8, Rcc2, Slc25a29, Vxn, Enpp2,
Abcg2, Tmem139, Gper1, Coro1b, Kel, Mfng, Ccm2l, Slc23a3, Nfasc, Kmt2b, Nup188, Lratd2, Lgals9, Niban2, Pip4k2a, Pyroxd2, Calhm2, Synj2, Gatad2b, Ptbp1, Ctcf, Mfge8, Rce1, Zscan20, Stx2,
Dus1l, Smg9, Slc15a3, Myh9, Apex2, Syne3, Zbtb9, Pigo, Ikbkb, Kcnj2, Scamp4, Gps2, Plpp2, Pak4, Zdhhc9, Hip1, Pepd

Set: Genes Up-Regulated In Parkinson Disease Markers In Human Substantia Nigra GSE26927
Study: GSE26927
